Set: deferoxamine-573
Species: Homo sapiens
Database: Harmonizome dataset CMAP Signatures of Differentially Expressed Genes for Small Molecules
Set type: small molecule perturbation
Association: gene-small molecule associations by differential expression of gene following small molecule perturbation
Measurement: gene expression by microarray

Increased expression (98):
ADAM22, ALDOC, AMPD3, APAF1, ASCL1, ASPH, BHLHE40, BMP10, BNIP3, BNIP3L, BTG2, C8B, CA6, CA9, CACNB1, CBFA2T2, CCNG2, CD53, CDKN1A, CRABP1, CSRP2, CTTN, CUBN, CXCR4, DDIT4,
DIAPH2, DISC1, DPYSL4, EFNB3, EFR3B, EGFR, ENO2, ERC1, FAM162A, FAS, FEM1B, FKBP8, FOSL1, GABRB2, GBE1, GLDC, GNA11, HILPDA, HMOX2, IGFBP3, IGKV1D-13, IL1B, KDM3A, KMT2A, LGALS8,
MAPK3, MED28, MXI1, NDRG1, NR6A1, NUDT2, OBSL1, P4HA2, PAM, PARVA, PDK3, PDXK, PEX11A, PFKFB3, PGK1, PGM1, PICK1, PLK3, PLOD2, PRKCA, PTGDS, RHO, SC5D, SCARB1, SCNN1B,
SFXN3, SH3BP2, SHFL, SIRPA, SIRT5, SLC2A1, SNTG1, SOX9, SPAG4, SPN, STC1, TCP11L1, TH, TLN1, TMEM45A, TNFAIP8, TRD, TTR, ULBP2, VARS1, WDR19, ZNF292, ZNF395

Decreased expression (99):
- IKZF5 (IKAROS family zinc finger 5)
- GAB2 (GRB2 associated binding protein 2)
- ERCC4 (ERCC excision repair 4, endonuclease catalytic subunit)
- CIAO3 (cytosolic iron-sulfur assembly component 3)
- PDZK1IP1 (PDZK1 interacting protein 1)
- CCDC7 (coiled-coil domain containing 7)
- GEMIN6 (gem nuclear organelle associated protein 6)
- AIRIM (AFG2 interacting ribosome maturation factor)
- TNS3 (tensin 3)
- H2BC9 (H2B clustered histone 9)
- CDK5RAP2 (CDK5 regulatory subunit associated protein 2)
- MT4 (metallothionein 4)
- PTTG3P (pituitary tumor-transforming 3, pseudogene)
- PLGRKT (plasminogen receptor with a C-terminal lysine)
- GLI3 (GLI family zinc finger 3)
- SMPD2 (sphingomyelin phosphodiesterase 2)
- ERMP1 (endoplasmic reticulum metallopeptidase 1)
- HMMR (hyaluronan mediated motility receptor)
- ADRA2C (adrenoceptor alpha 2C)
- COL4A5 (collagen type IV alpha 5 chain)
- SUSD4 (sushi domain containing 4)
- FANCF (FA complementation group F)
- ZIC1 (Zic family zinc finger 1)
- TKFC (triokinase and FMN cyclase)
- EXOC2 (exocyst complex component 2)
- GCLM (glutamate-cysteine ligase modifier subunit)
- COBL (cordon-bleu WH2 repeat protein)
- CDC20 (cell division cycle 20)
- TRAPPC14 (trafficking protein particle complex subunit 14)
- KIF14 (kinesin family member 14)
- TCTN1 (tectonic family member 1)
- PSRC1 (proline and serine rich coiled-coil 1)
- GNAI2 (G protein subunit alpha i2)
- DHDDS (dehydrodolichyl diphosphate synthase subunit)
- H2BC8 (H2B clustered histone 8)
- ASPM (assembly factor for spindle microtubules)
- ZNF710 (zinc finger protein 710)
- CHRM4 (cholinergic receptor muscarinic 4)
- PRKCD (protein kinase C delta)
- MEFV (MEFV innate immunity regulator, pyrin)
- CDC25B (cell division cycle 25B)
- CENPE (centromere protein E)
- MNAT1 (MNAT1 component of CDK activating kinase)
- WDR13 (WD repeat domain 13)
- DLK2 (delta like non-canonical Notch ligand 2)
- CENPB (centromere protein B)
- SPDL1 (spindle apparatus coiled-coil protein 1)
- ARRB2 (arrestin beta 2)
- PLK1 (polo like kinase 1)
- TSSC4 (tumor suppressing subtransferable candidate 4)
- RRS1 (regulator of ribosome synthesis 1)
- KIF20A (kinesin family member 20A)
- AOPEP (aminopeptidase O (putative))
- GPATCH1 (G-patch domain containing 1)
- TACC3 (transforming acidic coiled-coil containing protein 3)
- MED31 (mediator complex subunit 31)
- DLGAP5 (DLG associated protein 5)
- ANAPC2 (anaphase promoting complex subunit 2)
- TMEM267 (transmembrane protein 267)
- CEP55 (centrosomal protein 55)
- ZFP36 (ZFP36 zinc finger CCCH-type)
- CCNB1 (cyclin B1)
- TCEA2 (transcription elongation factor A2)
- GRWD1 (glutamate rich WD repeat containing 1)
- CBX4 (chromobox 4)
- ERF (ETS2 repressor factor)
- UNC93B1 (unc-93B1 regulator of TLR signaling)
- CDR2L (cerebellar degeneration related protein 2 like)
- CCDC85C (coiled-coil domain containing 85C)
- TRAF2 (TNF receptor associated factor 2)
- SIGIRR (single Ig and TIR domain containing)
- DOK5 (docking protein 5)
- KPNA4 (karyopherin subunit alpha 4)
- NPY1R (neuropeptide Y receptor Y1)
- PRKRIP1 (PRKR interacting protein 1)
- RABGEF1 (RAB guanine nucleotide exchange factor 1)
- KIR2DL3 (killer cell immunoglobulin like receptor, two Ig domains and long cytoplasmic tail 3)
- H1-0 (H1.0 linker histone)
- FOXRED2 (FAD dependent oxidoreductase domain containing 2)
- EPN3 (epsin 3)
- PPRC1 (PPARG related coactivator 1)
- PLEK2 (pleckstrin 2)
- RASL10A (RAS like family 10 member A)
- UBE2S (ubiquitin conjugating enzyme E2 S)
- DHX38 (DEAH-box helicase 38)
- B3GAT3 (beta-1,3-glucuronyltransferase 3)
- GAL3ST4 (galactose-3-O-sulfotransferase 4)
- CFD (complement factor D)
- BRD9 (bromodomain containing 9)
- CDCA3 (cell division cycle associated 3)
- KIF23 (kinesin family member 23)
- H1-10 (H1.10 linker histone)
- DKK1 (dickkopf Wnt signaling pathway inhibitor 1)
- CLBA1 (clathrin binding box of aftiphilin containing 1)
- FASTKD5 (FASTK mitochondrial RNA regulator 5)
- SLC27A5 (solute carrier family 27 member 5)
- MAS1 (MAS1 proto-oncogene, G protein-coupled receptor)
- SLC2A10 (solute carrier family 2 member 10)
- CDCA8 (cell division cycle associated 8)
